Organism: Homo sapiens
Source: Harmonizome dataset LINCS L1000 CMAP CRISPR Knockout Consensus Signatures
Set type: gene perturbation
Association: gene-gene associations by differential expression of gene A following perturbation of gene B
Measurement: gene expression by L1000 assay

Increased expression (250):
IFI27, DNAJA3, SERPINB2, IFI44L, ANXA1, ANXA3, CA2, TIMM22, IFIT3, CXCL10, STK10, EIF2S3, IFIT1, XIC, ATF3, IFI6, ISG15, MYO1C, COG7, SLC16A1, GUSBP3, ZNF652, TNFSF10, MPO, BEX3,
MCL1, RGCC, IFI44, BCL2A1, KLK10, SELL, S100P, ABLIM1, RSAD2, DKK1, S100A7, NPIPB3, HACD3, KLK7, NAB1, STXBP2, HSPD1, TRAM1, DAZAP2, EIF5, CD69, STAT5B, CANX, TRMT2B, PMAIP1,
GCH1, ATP6V1D, DDX21, CITED2, CNTN1, MAP1LC3B, KRT23, RIPK2, RSL1D1, OAS2, STOM, ADM, REEP5, LCP1, MS4A3, HERC5, PNO1, DMAC2L, MARCKS, CSTA, VCL, S100A9, CTSG, MPHOSPH8, GPM6B,
RELB, ALOX5AP, AK4, HSP90AA1, OAS3, ITGA6, S100A8, MED6, LOX, ERAP2, GNA13, SLC38A2, ADPRM, CTTN, ATP5PD, UBE2B, ELL2, EXOC5, LRRC37A3, ERGIC2, LYRM2, HAL, MAGT1, RASSF2, IARS1,
KLF7, GBP1, PRSS21, COMMD10, RIGI, NIBAN1, CLDND1, BBOX1, BCAT1, ABHD17B, CD55, KLK8, STC2, CGGBP1, DCTN4, UQCRC2, CSRP3, ATP6V1G1, TREM1, ME2, ADGRE1, CHAC1, HSPB1, FBN1, SELE,
MT2A, SRSF1, TRIM22, PHACTR4, ALCAM, STXBP6, IRF1, IFIT5, IGF2BP3, GJA1, EIF1, CCL14, RBMS1, IFIT2, HSPE1, PSAT1, SP100, APOBEC3A, SCGB2A1, DDIT3, TARBP1, CNIH1, PPP2CB, RNFT1, PRG2,
ZNF721, RAB11FIP1, KLF6, YIPF6, UBA6, RALB, DLST, MRPL18, SOD2, MYBPC1, SPRR3, ACP1, NMD3, TNFSF4, RDX, KRT14, TPM4, ARG1, NDC1, HMBOX1, TSPAN31, CYB5R4, POPDC3, SLPI, MT1F,
IKZF5, RAB1A, SLC35G2, PHC3, NDUFAB1, USP18, OPTN, ZNF160, BTG3, IDS, NPM1, PPP1R15A, IL32, ITM2A, GOLT1B, PPID, SERPINB8, SET, PTHLH, GTF2H2B, POLR2K, COX7B, PLSCR1, RBM34, OXTR,
ATP5F1C, PDE4B, DIO2, TAF1D, CCDC6, CHMP5, KRT81, DNAJA1, H2BC5, IFIH1, SST, GPR37, DUSP1, KLK6, CCNG1, RCAN1, SLC35A3, ATG12, TSR1, ZFAND5, PHLDA1, EIF2S2, USP15, KLF4, SP140L,
SLC2A10, MT1HL1, RAB8B, RNF125, RRAGD, TPBG, YIPF5, MAT2B, IFI16, CDC42SE1, EIF5A, RPL26, OASL, LXN, TGFBR2, LAMTOR5, MARF1, GLIPR1, ZNF426, TRAF1, RPL26L1, PIGP, TNFAIP3, CRABP2, BIRC3

Decreased expression (249):
POU2AF1, CYP1B1, RAMP1, MAOA, MYH11, KDM5D, MGP, ELN, OLFM4, DEGS1, SORBS2, FASN, LSR, TGM2, PTP4A3, DDAH1, KRT19, ADO, FUCA1, RAPSN, JCHAIN, SKIC2, NELL2, PNKP, ST6GAL1,
CD320, EIF1AY, TMT1A, RTN1, SETBP1, SLC3A1, ADGRF5, IPO13, LGR5, DACH1, HLA-DQA1, BGN, HMGB3, PRKCZ, ABHD2, AKR1C1, RCAN2, KANK2, LIMCH1, SLIT2, TFF3, GPX3, MICALL2, FABP1, CP,
FARP1, SEPTIN10, TXNDC9, LPCAT1, REG1A, PFKL, CD9, CCL19, TPSAB1, CD79A, PLK1, MAZ, RAB25, CRYM, TECR, TPPP3, GRB14, TRPM4, AKR1C2, HEPH, CNPY3, RPS4Y1, EML3, PDE9A, IGFBP1,
SPINT2, CD180, ISYNA1, CRLF1, IDH2, NAPA, EFHD2, TBCD, PSD3, SMAD7, CYBA, TRIM28, TNFRSF17, ARID1A, SDC2, CCL21, EPHX1, PCP4, CTSK, CHRDL1, PLA2G7, PTP4A2, HLA-DPA1, MAGED1, C4BPA,
VWA1, INTS1, TGFBI, PRRC2A, GNA11, NUCB1, EPS8, RBM47, GPNMB, INPP5A, OGFOD3, DPYSL2, DKFZP586I1420, TACC2, GAS6, VPREB3, ZMIZ1, FBLN1, TBC1D16, APMAP, AMDHD2, FADS1, C2, CCND2, SDC1,
GSTT1, FGFR3, TLR4, PTMS, CAMKK2, PRKCSH, CD209, PLCB3, UBE2S, PHLDB1, P4HTM, MAP2K2, QPCT, SLC25A1, AP2A2, LTBP4, SNRNP70, CDH1, TSPAN4, CRIP2, ABCC3, TGFA, TSC22D4, SMTN, LTBP2,
PLAAT1, CXCL14, CLEC10A, TMC6, CCR2, COL6A2, TIMM17B, GET1, DES, IGFBP4, SPRED2, PXN, CACNA2D2, HS3ST2, APLP2, LMNA, BCAT2, RARRES1, PLPPR1, HOOK2, MPST, STEAP3, WWP2, PLAAT4, AKT1,
CHST2, AGR2, RPA1, PKN1, PID1, DDAH2, PLAAT3, ITPK1, RTN3, SLC20A1, TSPAN12, ZNF787, TOMM40, AKR7A2, FLOT2, TCF25, MYO5C, STK39, MAPKAPK2, NUDT1, LAMA5, POLR2L, MZB1, ELK3, SCARB1,
NARF, ITM2C, TOR3A, RAB20, DHCR24, RANGAP1, SPINK1, TNC, JUP, ACTN4, NT5DC2, CCNF, NSMF, A2M, RBPMS, DOCK4, COL4A3, REG1B, ADGRL3, GRAMD4, MPRIP, CBX6, SERPINB6, GMDS, KCND3,
SPON2, CHMP1A, LGALS4, LAMB1, HIP1R, SLC4A2, LRFN4, KRT20, CYP11B2, C3, PLEC, ENTPD6, PTGES2, PRODH, ACADVL, SLC1A1, GPC1, RETREG1, TNK2, KIF5B, EGFL7, CYFIP2, LGR4, PAFAH1B3

Set: ERMAP
erythroblast membrane-associated protein (Scianna blood group). The protein encoded by this gene is a cell surface transmembrane protein that may act as an erythroid cell receptor, possibly as a mediator of cell adhesion. Polymorphisms in this gene are responsible for the Scianna/Radin blood group system. Two transcript variants encoding the same protein have been found for this gene. [provided by RefSeq, Jul 2008] (NCBI Entrez Gene Database, 114625)
Link: https://ncbi.nlm.nih.gov/gene/114625
